Organism: Homo sapiens
Source: Harmonizome dataset LINCS L1000 CMAP Signatures of Differentially Expressed Genes for Small Molecules
Set type: small molecule perturbation
Association: gene-small molecule associations by differential expression of gene following small molecule perturbation
Measurement: gene expression by L1000 assay

Increased expression (40):
ACAT2, ACP3, ARG2, ARMCX1, BEX4, CD24, CD47, CD9, CHI3L1, CLCA4, CSRP1, CYP51A1, EZR, FDFT1, FDPS, GAREM1, GDF15, GREB1, HMGCS1, HMOX1, HSPA12A, IDI1, INSIG1, LDLR, LMO2,
MALL, MSMO1, NPTX2, PLAT, QPCT, RNASE1, SC5D, SCD, SCUBE2, SFN, SLC2A6, SQLE, SYT1, TIMP3, VAT1

Decreased expression (20):
- 1060P11.3
- ADH1B (alcohol dehydrogenase 1B (class I), beta polypeptide)
- CLDN18 (claudin 18)
- EFEMP1 (EGF-like fibulin extracellular matrix protein 1)
- EPB41L4B (erythrocyte membrane protein band 4.1 like 4B)
- FMO2 (flavin containing dimethylaniline monoxygenase 2)
- GADD45B (growth arrest and DNA damage inducible beta)
- KIF14 (kinesin family member 14)
- KYNU (kynureninase)
- MT1H (metallothionein 1H)
- MT1X (metallothionein 1X)
- MT2A (metallothionein 2A)
- NEK2 (NIMA related kinase 2)
- PEG10 (paternally expressed 10)
- PKIG (cAMP-dependent protein kinase inhibitor gamma)
- SERPINA1 (serpin family A member 1)
- SERPINA3 (serpin family A member 3)
- SNHG32 (small nucleolar RNA host gene 32)
- TOP2A (DNA topoisomerase II alpha)
- UBR7 (ubiquitin protein ligase E3 component n-recognin 7)

Gene list: BRD-A18579359_-666_MCF7_24.0_h_10.0_um
